Organism: Homo sapiens
Source: Harmonizome dataset CMAP Signatures of Differentially Expressed Genes for Small Molecules
Set type: small molecule perturbation
Association: gene-small molecule associations by differential expression of gene following small molecule perturbation
Measurement: gene expression by microarray

Increased expression (99):
CD4 TRBC1 CHKB DDX3X SLC35G2 NR5A2 MPO RUBCNL HIPK2 CCDC33 ANKLE2 CASP10 PCDHA5 FGF6 OR10C1 OSGIN2 SYCE1L KCNMA1 EMID1 RAB11B KCND3 NCOA2 NCF4 AMPD3 PPP4R4
TMEM212 TNFSF10 ZNF204P LYVE1 CA12 DNAI4 VIPR2 KANK3 RAD51B CYLD MALL SSX1 SLC6A9 GRIK5 SIRT5 SGSM3 PPP4R3A PTN EPOR MAP2K5 PRDM9 BET1L CCDC198 NFKBIB BTN3A3
TRIM2 CNPY4 ARVCF AP3S2 KRT20 CLIC2 RND2 PTPRA KRT16 PRKACG CACNA1A FZR1 KCNJ5 TNFRSF25 OVGP1 COL5A2 ARHGEF28 RO60 MEF2D GAB1 PIK3IP1 WSCD1 DYNC1LI2 SLC12A4 AMACR
STOML1 CD28 SLC26A1 EML2 AREG ALDOB ADGB TCP10L3 C4BPA EPHA1 AFAP1 CABP1 CDHR5 KNG1 MICAL1 PRKAR1B RBM12B-AS1 SLC52A1 RGS5 HOXA4 MTHFR VARS1 XYLB CCDC57

Decreased expression (99):
KIF20B MINPP1 KLHL21 PRSS22 BAGE PEX26 CCDC88C ZBTB10 POLR3D ZNF74 SOAT1 NR1D2 ACYP1 ZNF329 RPS6KC1 BMAL2 FAM169A ZNF273 LINC00115 ENO2 BPGM SCAI PPT2 ZNF816 NFE2L3
XRCC2 UBXN6 SMG1 CLK1 ZNF302 CCDC91 SNIP1 DNAJC24 XPNPEP3 ABCA5 SNX16 ERBIN C10orf88 TPST1 CPOX PIM2 TIMM50 ZNF408 ERCC8 ZNF652 H2AC14 LTBR STX1A ZNF696 IFI6
AGO3 MED23 MANBA H1-3 PTPN9 FERRY3 LPXN H2AC13 WDR19 IFIT1 USP27X CHEK2 GJA1 MTR PRRG1 KLF11 USP5 TSPAN15 GMEB1 GINS4 IRF6 ANKRA2 RNFT2 CMAS CEP72
QTRT1 NEK11 H2BC10 SHCBP1 ACO1 RIGI TAOK1 ZNF770 MED4 SPSB1 ZNF428 TPRA1 TCERG1 LRIG1 BICRA EPHA4 TAP1 ALKBH4 ZNF430 GTF2H3 ZNF83 RPL23AP32 PLD3 TRMU

Set: roxithromycin-4778
